# CPC006 A549 24H-BRD-K92317137-10.0

Organism: Homo sapiens
Source: Enrichr library LINCS L1000 Chem Pert
Set type: genes differentially expressed after treatment with a drug or compound
Resource: https://clue.io/

Up-regulated or higher (138):
- RC3H2 (ring finger and CCCH-type domains 2)
- HSPH1 (heat shock protein family H (Hsp110) member 1)
- CLDN15 (claudin 15)
- PTN (pleiotrophin)
- C1orf35 (chromosome 1 open reading frame 35)
- APBA1 (amyloid beta precursor protein binding family A member 1)
- RAD50 (RAD50 double strand break repair protein)
- ARHGEF3 (Rho guanine nucleotide exchange factor 3)
- NOTCH1 (notch receptor 1)
- ILK (integrin linked kinase)
- ARHGAP19 (Rho GTPase activating protein 19)
- RFC2 (replication factor C subunit 2)
- APOO (apolipoprotein O)
- APOE (apolipoprotein E)
- RHOV (ras homolog family member V)
- GABRB3 (gamma-aminobutyric acid type A receptor subunit beta3)
- GHR (growth hormone receptor)
- GUCY1B1 (guanylate cyclase 1 soluble subunit beta 1)
- CD99 (CD99 molecule (Xg blood group))
- RNF167 (ring finger protein 167)
- CHD1L (chromodomain helicase DNA binding protein 1 like)
- RAP1GAP (RAP1 GTPase activating protein)
- TPI1 (triosephosphate isomerase 1)
- STIMATE (STIM activating enhancer)
- EZH2 (enhancer of zeste 2 polycomb repressive complex 2 subunit)
- MPC2 (mitochondrial pyruvate carrier 2)
- CLDN7 (claudin 7)
- CAV2 (caveolin 2)
- ARHGAP28 (Rho GTPase activating protein 28)
- NEUROG3 (neurogenin 3)
- LAMB4 (laminin subunit beta 4)
- KIF5C (kinesin family member 5C)
- PSMB8 (proteasome 20S subunit beta 8)
- OXSR1 (oxidative stress responsive kinase 1)
- BIRC2 (baculoviral IAP repeat containing 2)
- CCDC69 (coiled-coil domain containing 69)
- KXD1 (KxDL motif containing 1)
- TCERG1 (transcription elongation regulator 1)
- CCHCR1 (coiled-coil alpha-helical rod protein 1)
- CEP76 (centrosomal protein 76)
- IKBKE (inhibitor of nuclear factor kappa B kinase subunit epsilon)
- PLS1 (plastin 1)
- CEP72 (centrosomal protein 72)
- ATP11A (ATPase phospholipid transporting 11A)
- BCR (BCR activator of RhoGEF and GTPase)
- SH3BP5 (SH3 domain binding protein 5)
- AHR (aryl hydrocarbon receptor)
- ARID4A (AT-rich interaction domain 4A)
- ERG (ETS transcription factor ERG)
- CGREF1 (cell growth regulator with EF-hand domain 1)
- CCND1 (cyclin D1)
- ESD (esterase D)
- ELAVL1 (ELAV like RNA binding protein 1)
- JPT2 (Jupiter microtubule associated homolog 2)
- CCDC106 (coiled-coil domain containing 106)
- GRN (granulin precursor)
- SLC5A6 (solute carrier family 5 member 6)
- CEP83 (centrosomal protein 83)
- EPN3 (epsin 3)
- CEP57 (centrosomal protein 57)
- STK10 (serine/threonine kinase 10)
- CA4 (carbonic anhydrase 4)
- CCL25 (C-C motif chemokine ligand 25)
- HNF4G (hepatocyte nuclear factor 4 gamma)
- FOXRED2 (FAD dependent oxidoreductase domain containing 2)
- CLEC4M (C-type lectin domain family 4 member M)
- EPOR (erythropoietin receptor)
- SIRT3 (sirtuin 3)
- CYLD (CYLD lysine 63 deubiquitinase)
- ATPAF2 (ATP synthase mitochondrial F1 complex assembly factor 2)
- CH25H (cholesterol 25-hydroxylase)
- H4C4 (H4 clustered histone 4)
- HEMK1 (HemK methyltransferase 1, mitochondrial release factors N(5)-glutamine)
- ANP32A (acidic nuclear phosphoprotein 32 family member A)
- CDH3 (cadherin 3)
- C11orf71 (chromosome 11 open reading frame 71)
- ADH5 (alcohol dehydrogenase 5 (class III), chi polypeptide)
- CCT8 (chaperonin containing TCP1 subunit 8)
- VWA7 (von Willebrand factor A domain containing 7)
- SZRD1 (SUZ RNA binding domain containing 1)
- DYNLT1 (dynein light chain Tctex-type 1)
- CPN2 (carboxypeptidase N subunit 2)
- BRAP (BRCA1 associated protein)
- AMPD3 (adenosine monophosphate deaminase 3)
- ASRGL1 (asparaginase and isoaspartyl peptidase 1)
- MTMR7 (myotubularin related protein 7)
- CCNA2 (cyclin A2)
- CORO1A (coronin 1A)
- NCR3 (natural cytotoxicity triggering receptor 3)
- ZC3H7B (zinc finger CCCH-type containing 7B)
- FBXL12 (F-box and leucine rich repeat protein 12)
- FAIM (Fas apoptotic inhibitory molecule)
- CHRNG (cholinergic receptor nicotinic gamma subunit)
- ARHGEF10 (Rho guanine nucleotide exchange factor 10)
- MPIG6B (megakaryocyte and platelet inhibitory receptor G6b)
- COL1A1 (collagen type I alpha 1 chain)
- ACTG1 (actin gamma 1)
- CTBS (chitobiase)
- PHGDH (phosphoglycerate dehydrogenase)
- HSD17B11 (hydroxysteroid 17-beta dehydrogenase 11)
- RAD51C (RAD51 paralog C)
- HIC2 (HIC ZBTB transcriptional repressor 2)
- KLF3-AS1 (KLF3 antisense RNA 1)
- ANGPT2 (angiopoietin 2)
- DR1 (down-regulator of transcription 1)
- GTF2H3 (general transcription factor IIH subunit 3)
- AKR1B1 (aldo-keto reductase family 1 member B)
- ECEL1 (endothelin converting enzyme like 1)
- GAPDH (glyceraldehyde-3-phosphate dehydrogenase)
- CTTN (cortactin)
- SYK (spleen associated tyrosine kinase)
- PKP3 (plakophilin 3)
- CT62 (cancer/testis associated 62)
- ADD1 (adducin 1)
- MAP2K2 (mitogen-activated protein kinase kinase 2)
- CDH15 (cadherin 15)
- FGF5 (fibroblast growth factor 5)
- HLF (HLF transcription factor, PAR bZIP family member)
- DLEC1 (DLEC1 cilia and flagella associated protein)
- CACNA1G (calcium voltage-gated channel subunit alpha1 G)
- DSN1 (DSN1 component of MIS12 kinetochore complex)
- ABCA4 (ATP binding cassette subfamily A member 4)
- CTBP1 (C-terminal binding protein 1)
- DST (dystonin)
- NUSAP1 (nucleolar and spindle associated protein 1)
- NOP14-AS1 (NOP14 antisense RNA 1)
- APC2 (APC regulator of Wnt signaling pathway 2)
- TSPOAP1 (TSPO associated protein 1)
- IKBKB (inhibitor of nuclear factor kappa B kinase subunit beta)
- EZH1 (enhancer of zeste 1 polycomb repressive complex 2 subunit)
- PTK2B (protein tyrosine kinase 2 beta)
- CYP4A11 (cytochrome P450 family 4 subfamily A member 11)
- CCR9 (C-C motif chemokine receptor 9)
- PSIP1 (PC4 and SRSF1 interacting protein 1)
- LAP3 (leucine aminopeptidase 3)
- TRIM13 (tripartite motif containing 13)
- ANKMY1 (ankyrin repeat and MYND domain containing 1)
- HDAC6 (histone deacetylase 6)

Down-regulated or lower (167):
ABCE1, ACTB, ADAM5, ADCY1, ADCY9, ADGRB1, AGPAT4, AGRN, AJAP1, ALDH18A1, ALDH9A1, ALDOA, ALDOB, ALPL, ANK2, ANKRD12, ANKRD13C-DT, APAF1, APMAP, APOE, APPBP2, ARHGAP26, ARHGAP33, ARHGDIB, ARHGEF7,
ARTN, ASCL1, ATP2A2, ATP5PD, ATP5PF, ATP6V0C, ATP6V1D, AVEN, B3GALT1, B3GNT3, BAHD1, BBOX1, BLOC1S1, BMAL1, BTN3A1, C14orf93, C6orf62, CACNA1I, CACNA1S, CAPN1, CAPNS1, CASKIN2, CASP10, CCL18, CCT5,
CD164, CD81, CD84, CDC14A, CDC14B, CDK1, CDK16, CENPA, CENPQ, CES1P1, CES3, CLEC1B, CLN3, CLUL1, COCH, COL1A1, COPS7B, COPS8, COX7A2, COX7B, CRB1, CRK, CROCCP3, DAG1, DAXX,
DDX27, DEGS1, DPF2, DPYS, DUSP2, DUSP3, EFCAB11, EIF1AX, ELAVL4, EMX1, ENPP1, EP300, EPAS1, EPHA4, ERG, ERGIC3, ETF1, FAM234B, FEZ2, FMO2, GABRA4, GABRR2, GAL, GFI1B, GLRX,
GMNN, GNA11, GNG5, GPATCH3, GPRASP3, GZMK, HAUS6, HESX1, HIF1AN, HLA-DRA, IDH3G, IFT74, IL16, IPO7, ITCH, ITGA2, KAZALD1, KCND3, KIAA0509, KIR3DX1, KPLCE, LAIR1, LAMA3, LAPTM5, LHCGR,
LOC100170939, LOC100506162, LPGAT1, LRP3, LSR, MAB21L1, MAP2K5, METTL4, MIF, NOC2L, NOS2, NRSN2, NRTN, OR10J1, OXCT1, P2RY14, PAF1, PAFAH1B3, PGM1, PIP4K2A, PLEKHH3, POP4, PSORS1C2, PTK2, RAB27A,
RACK1, RADX, RASA1, RPAP1, SACK1E, STAT5B, TCF12, TEAD3, TIMM17B, TMEM230, TOR1A, TSKU, WASF3, WNT6, ZDHHC6, ZSCAN18, ZSCAN2
